Organism: Rattus norvegicus
Source: Enrichr library TG GATES 2020
Set type: genes differentially expressed in rat or human cells and tissues after a compound
Resource: https://toxico.nibiohn.go.jp/english/

Genes (206):
Acsm3, Acsm5, Adam18, Adora2b, Ahsp, Akr1b15, Akr7a3, Alas2, Aldh1a1, Aldh1a7, Aldh1b1, Alox15, Anapc2, Appbp2, Arhgef37, Arrdc3, Tat, Atg10, Atrx, Aurkb, Bambi, Basp1, Bbs2, Bcor, Brcc3-ps7,
Cacna1f, Casp4, Cav2, Cavin3, Ccdc137, Ccl5, Ccn2, Ccnb1, Cdc25b, Cdh11, Cdh17, Cela1, Chmp4c, Chrnb2, Cimap1b, Clec4a1, Clybl, Cnksr3, Col1a1, Col1a2, Cry2, Crym, Cyp8b1, Dapk1, Defb22,
Dhx32, Dnmbp, Drd4, Eri2, Esrrg, Ets2, Eva1a, Extl1, Fam117b, Fam229b, Fer1l5, Fgf21, Fgl2, Fhl2, Filip1l, Fitm2, Foxa2, Foxa3, Frmd4b, Fxr1, Fzd4, Gata6, Gfra3, Gnl2, Grem2,
Grm1, Gse1, Gsta3, H1f0, Hacl1, Hbb-b1, Hnf1b, Hnrnpu, Hyls1, Ifgga2l1, Il1b, Itgb5, Kcnk5, Klf10, Klf3, Klhl25, Lgalsl, Limk2, LOC102555400, LOC102555644, Lox, Lpxn, Lrtm2, Mbnl3, Mcpt1,
Me1, Mef2c, Mettl15, Mideas, Mipol1, E2f2, Mturn, Myo6, Nampt, Nat8f5, Nbea, Nfe2, Nfkbiz, Noct, Nox4, Nr1d2, Nr5a2, Oaf, Omp, Onecut1, Or6f2, Otub2, P2ry1, Paip1, Pard6b,
Pde12, Pde4b, Pdk4, Pdp2, Per2, Pkd2, PLAC9A, Plin2, Podxl2, Ppfibp1, Prc1, Prickle2, Prpf38b, Prrt4, Psmb9, Rab20, Rad23a, Rassf4, Rgs3, Rhob, Rnf144a, Rnls, Rtn4, Rwdd3, Sall1,
Scn5a, Scpep1, Sds, Sesn2, Sez6, Shb, Shisa8, Siah2, Slc1a3, Slc22a25, Slc25a25, Slc27a5, Slc2a9, Slc30a1, Slc34a2, Slc6a9, Slc9a9, Slco1a6, Smad3, Snx19, Stac3, Stard13, Ston2, Sulf2, Synpo,
Synrg, Tacc3, Tbc1d9, Tfpi, Tfrc, Thoc2, Tle1, Tmem17, Tmem268, Tnfaip2, Tnfaip3, Tnfrsf11b, Top2a, Tp53bp2, Tprn, Traf6, Tsc22d1, Tsc22d3, Tspan12, Tspan8, Ube2b, Ugt2b, Ugt2b1, Usp2, Vps26b,
Vps33a, Zbtb11, Zfp136, Zfp655, ZFP750, Zfp90

Gene list: 7d DIS
